Gene list: Mouse bone marrow adipocyte 6 months vs 18 months GSE25905 aging:295
Species: Mus musculus
Database: Enrichr library Aging Perturbations from GEO
Study: GSE25905
Set type: genes differentially expressed between older and younger samples
Resource: http://www.ncbi.nlm.nih.gov/geo/

Up-regulated or higher (269):
2700099C18Rik, 5730455P16Rik, Abcb4, Abcb6, Abcc3, Abcg2, Acss1, Adam30, Adgre4, Adk, Alas2, Aldh1a1, Alkbh8, Amd2, Apoc1, Apol10a, Apool, Arap2, Armc1, Atad5, Atg4a, Atm, Atosa, Rad54l, Azin1,
B230325K18Rik, B330016D10Rik, Bbs10, Blvra, Bmp2, Bpgm, Btla, Cbr2, Ccl24, Ccl7, Ccl8, Ccnb1, Ccndbp1, Ccr3, Cct8, Cd163, Cd209f, Cd226, Cd3e, Cd3g, Cd5l, Cd86, Cd8a, Cdc6, Cenpi,
Cep76, Ces1d, Chchd2, Chek1, Chek2, Cip2a, Clcn3, Cldn13, Cln8, Clp1, Cmbl, Col14a1, Cpox, Ctla2a, Ctla2b, Ctla4, Ctss, Cul2, Cxcl10, Cxcl13, Cxcl5, Cyp51, Dcun1d5, Ddias, Dhfr,
Dhx36, Dnajc10, Dusp14, Dusp4, Epb41, Exosc9, Fam220a, Fam234b, Fancb, Fanci, Fastkd2, Fbxo5, Fcmr, Fech, Fhdc1, Fignl1, Ftsj3, G530011O06Rik, Rgs16, Gdf3, Gem, Gemin6, Gimap3, Gins1, Gm15446,
Gm7609, Gtf3c3, Gypa, H2-DMb2, H2-Eb2, H2-Ob, H2ac6, H3c4, H4c11, Hagh, Hat1, Haus6, Havcr1, Hbq1a, Hells, Hexim1, Icos, Ift80, Ighm, Ighv1-26, Igk-V1, Igkc, Igkv1-117, Igkv1-135, Igkv4-59,
Igkv6-15, Igkv6-20, Igkv9-120, Ipo11, Isca1, Itgad, Jchain, Klhdc2, Klk1, Kynu, Lax1, Lias, LOC100505143, LOC435333, LOC637260, Mageb16-ps1, Magoh, Man1a, Marchf8, Mboat2, Metap2, Mettl4, Micos10, Mios, Mir144,
Mir155, Mir19a, Mir19b-1, Mir20a, Mir451a, Mir687, Mir92-1, Mkrn1, Mkrn1-ps1, Mllt3, Mrc1, Mrpl18, Ms4a1, Ms4a4a, Mt2, Mtbp, Mthfd1, Mtif2, Mzb1, Nadk2, Nanp, Narf, Ncapg2, Ndufs1, Nkiras1,
Nt5c3, Nudcd1, Nudcd2, Nup133, Or12e13, Or52z1, Orc1, Orc5, Oxtr, P2ry10, P2ry10b, Paics, Pbk, Pccb, Pdgfc, Pdia2, Pfkm, Pheta2, Phf6, Pklr, Pla2g4c, Pms2, Pola1, Ppat, Ppp2r1b,
Prdx3, Prim1, Prnp, Prokr1, Prxl2a, Psmd6, Rabggtb, Rad51c, Rasd1, Rexo2, Rfc4, Rgs12, Rhag, Rida, Rn4.5s, Rpap3, Rps13, Rsad2, Cd36, Serinc1, Spic, Shcbp1, Siae, Slamf9, Slc12a2,
Slc25a2, Slc25a21, Slc25a38, Slc25a39, Slc30a1, Slc35e2, Slc38a5, Slc40a1, Snora19, Snora75, Snord16a, Snx15, Spta1, Stk38l, Tbc1d8b, Tent5c, Tex30, Tfb2m, Tfrc, Tigit, Timd4, Tlcd4, Trim10, Trim23, Trmt11,
Tspan15, Tspan8, Tspyl3, Tsr1, Tubb1, Ube2h, Ube2l6, Ube2o, Vsig4, Wdr55, Wdr76, Xrcc5, Zfp1006, Zfp101, Zfp869, Zfp932, Zfp943, Zfp954, Zng1

Down-regulated or lower (331):
4632427E13Rik, 9130221H12Rik, Abcc9, Abi3bp, Abtb2, Acaa1b, Ackr5, Acod1, Acta2, Adamts2, Adamts5, Adgrf5, Adh1, Aldh1a2, Alox5ap, Alpl, Angptl4, Ankrd22, Ankrd33b, Anxa2, Ar, Arhgdib, Arhgef3, Arpc3, Arrb2,
Arrdc4, Asprv1, Atf3, Atn1, Atp1a3, Atp6v0d2, B230354O11Rik, B930036N10Rik, Bcl3, Bcl6, Bglap2, Bgn, Bicra, Bst1, Ca3, Camp, Card19, Cav1, Cavin1, Ccdc12, Ccl3, Ccr1, Ccrl2, Cd101, Cd274,
Cd300lf, Cd300lg, Cd52, Cdh11, Cdh2, Cdh5, Cebpe, Chi3l1, Chrdl1, Ciart, Ckap4, Cldn1, Clec2d, Clec4d, Clec4e, Clmp, Cmip, Col1a1, Col1a2, Col6a1, Col8a1, Cops9, Cotl1, Coxfa4l3, Crtc2,
Csf1, Csf2ra, Csf2rb, Csf3r, Cst7, Cstb, Cstdc4, Ctdsp1, Cxcl12, Cxcl14, Cxcl2, Cxcr2, Cyp4f18, Cyyr1, Dab2, Ddit3, Ddr2, Dlg5, Dpep1, Drap1, Dubr, Ebi3, Eef1b2, Egfl7, Egln3,
Egr1, Eif3k, Emcn, Emp1, Emp2, Epas1, Eps8, Fabp4, Fam114a1, Fas, Fblim1, Fbln5, Fbrs, Fcgr3, Fes, Fgd3, Fgfr2, Fgr, Fhl3, Flt4, Fmnl1, Fmo1, Fosb, Fpr1, Fstl1,
Ftl1, Furin, Fxyd5, Fzd4, G0s2, Gab2, Gadd45b, Gas6, Gcnt2, Gdpd3, Gja1, Gja5, Gm3579, Gm5150, Gm5512, Gpsm3, Gpx3, Grem1, Gyg1, H2-K2, Hcar2, Hilpda, Htra1, Ibsp, Ifit1bl2,
Ifitm1, Ifnlr1, Igfbp4, Igfbp7, Ighv3-6, IL1F9, Il1r2, Il1rn, Il6, Inhba, Irak3, Islr, Bri3, Itpripl2, Jun, Kcnj14, Kcnj2, Kcnj8, Kdr, Klf4, Klra17, Klra2, Kng1, Krt86, Lamtor4,
Ldb2, Lep, Lgals3, Lipg, Lix1l, Lrrc25, Ltb, Ltb4r1, Ebf3, Mbd6, Mgp, Mir16-2, Mir223, Mir682, Mme, Mmrn2, Mrps21, N4bp1, Ndufa12, Nek6, Nfkbid, Nid1, Nlrp3, Oas2, Olfml3,
Osgin1, Osm, Osmr, P2ry2, Palm, Pappa, Parva, Pcolce, Pde6d, Pdgfrb, Pdk4, Pdlim2, Peds1, Per1, Pgam1, Pgs1, Phf21a, Pik3r5, Pilra, Pira11, Pirb, Plekhh2, Plin2, Plk3, Plvap,
Plxna2, Pnet-ps, Ppp1r18, Prok2, Pstpip1, Ptafr, Ptgs2, Ptms, Ptprb, R3hdm2, Rab11fip1, Rai14, Rara, Rasgrp4, Rassf2, Rbms1, Rcsd1, Rflnb, Rgs5, Rhoc, Rhoj, Rhov, Rin2, Rin3, Rmrp,
Rnd1, Rnu1b6, Rnu2-10, Rny1, Rny3, Rps15, Rps28, Rybp, S100a1, S100a11, S100a4, S100a6, Samd4b, Satb2, Scarna13, Selplg, Sema4d, Septin5, Serpina3n, Serpine2, Serping1, Serpinh1, Sfrp4, Sfxn5, Spp1,
Sh2d3c, Siglece, Sirpd, Slc26a7, Slc2a6, Slc31a2, Slfn1, Slpi, Snora44, Snora61, Snora73a, Snora73b, Snora74a, Snord104, Snord14d, Snord32a, Snord34, Snord3a, Snord3b4, Snord47, Snord82, Sntb2, Sparc, Sparcl1, Spi1,
Srpx2, Stab2, Stard13, Steap4, Tas2r143, Tbc1d2, Tek, Tgfbi, Tle5, Tlr13, Tmem120a, Tmsb10, Tnc, Tns2, Treml2, Treml6, Trim30b, Tsc22d3, Tspan7, Twf2, Vamp2, Vasp, Vat1, Vaultrc5, Vcan,
Vegfa, Wfdc17, Wif1, Zfand2a, Zfand3, Zfp36l2
